# LJP006 HS578T 24H-PI-103-3.33

Organism: Homo sapiens
Source: Enrichr library LINCS L1000 Chem Pert
Set type: genes differentially expressed after treatment with a drug or compound
Resource: https://clue.io/

Up-regulated or higher (111):
POLR1D, VNN1, CHI3L1, COQ8A, CYP3A5, ADAM28, ARMCX1, PHYH, HDAC9, STON1, VAV3, TYROBP, TBC1D8, ZNF277, IRS2, DUSP6, NPTX2, GPNMB, ANGPTL2, FLRT2, HSD11B1, NT5E, CCN2, GALC, AOX1,
PLEKHA5, CLEC2B, NR4A2, PLCG2, COLEC11, SOD2, SELENOP, KIF5C, CSNK2A2, ZNF331, A2M, TFPI2, CDK19, PNRC1, OPTN, FXYD2, CALHM2, SNHG32, CCNB1IP1, NR4A3, DEPTOR, STAP2, CSF1R, PTPRO, HOXD1,
SAT1, STX1A, WDR13, LPAR6, CAMLG, TXNIP, LETMD1, ST18, NDN, IGBP1, TCF7L2, MTMR11, HSD17B11, FGF13, SPATA7, ASPN, VAT1, STAR, SPON2, EMP1, ENPP2, C7, SPRY4, CIRBP, HBP1,
CITED2, ADIRF, ZNF292, SOX4, GLG1, MXRA7, SEMA6A, BCL11A, P4HTM, VCAN, F2R, SERPING1, ECHDC2, TFPI, ANKRD36B, MAFB, SERPINF1, ANXA4, CCNG2, RESF1, RGS10, DEPP1, HGF, SCD5, MYO6,
IRS1, N4BP2L1, TCTN1, LDLR, CDH3, CREBL2, VAMP2, HS1BP3, FOSB, F13A1, PLA2G4C

Down-regulated or lower (113):
- PHGDH (phosphoglycerate dehydrogenase)
- SNAP25 (synaptosome associated protein 25)
- COL5A1 (collagen type V alpha 1 chain)
- RFC2 (replication factor C subunit 2)
- HSPA5 (heat shock protein family A (Hsp70) member 5)
- HAT1 (histone acetyltransferase 1)
- AKR1B10 (aldo-keto reductase family 1 member B10)
- YARS1 (tyrosyl-tRNA synthetase 1)
- ELAVL1 (ELAV like RNA binding protein 1)
- BCAT1 (branched chain amino acid transaminase 1)
- XBP1 (X-box binding protein 1)
- ASPH (aspartate beta-hydroxylase)
- ICMT (isoprenylcysteine carboxyl methyltransferase)
- SCGB2A2 (secretoglobin family 2A member 2)
- PDIA3 (protein disulfide isomerase family A member 3)
- PGK1 (phosphoglycerate kinase 1)
- SLPI (secretory leukocyte peptidase inhibitor)
- GSTT1 (glutathione S-transferase theta 1)
- PDIA4 (protein disulfide isomerase family A member 4)
- HNRNPAB (heterogeneous nuclear ribonucleoprotein A/B)
- VEGFA (vascular endothelial growth factor A)
- TMED9 (transmembrane p24 trafficking protein 9)
- RANBP1 (RAN binding protein 1)
- KRT14 (keratin 14)
- LEF1 (lymphoid enhancer binding factor 1)
- MYCBP (MYC binding protein)
- TFF3 (trefoil factor 3)
- IFI44L (interferon induced protein 44 like)
- DDIT4 (DNA damage inducible transcript 4)
- SEC22B (SEC22 homolog B, vesicle trafficking protein)
- PFN2 (profilin 2)
- PLOD2 (procollagen-lysine,2-oxoglutarate 5-dioxygenase 2)
- NET1 (neuroepithelial cell transforming 1)
- GGH (gamma-glutamyl hydrolase)
- UGDH (UDP-glucose 6-dehydrogenase)
- PRDX1 (peroxiredoxin 1)
- LRRC59 (leucine rich repeat containing 59)
- CTPS1 (CTP synthase 1)
- PAICS (phosphoribosylaminoimidazole carboxylase and phosphoribosylaminoimidazolesuccinocarboxamide synthase)
- STAT1 (signal transducer and activator of transcription 1)
- RAB5IF (RAB5 interacting factor)
- MLEC (malectin)
- L1CAM (L1 cell adhesion molecule)
- EIF4G1 (eukaryotic translation initiation factor 4 gamma 1)
- CDK2 (cyclin dependent kinase 2)
- TPD52L2 (TPD52 like 2)
- EIF5A (eukaryotic translation initiation factor 5A)
- MARS1 (methionyl-tRNA synthetase 1)
- TUBG1 (tubulin gamma 1)
- PPP1R2 (protein phosphatase 1 regulatory inhibitor subunit 2)
- SDF2L1 (stromal cell derived factor 2 like 1)
- AARS1 (alanyl-tRNA synthetase 1)
- SRM (spermidine synthase)
- SEC24D (SEC24 homolog D, COPII component)
- ASCC3 (activating signal cointegrator 1 complex subunit 3)
- SLC7A1 (solute carrier family 7 member 1)
- GINS2 (GINS complex subunit 2)
- BNIP3 (BCL2 interacting protein 3)
- PSAT1 (phosphoserine aminotransferase 1)
- NME1 (NME/NM23 nucleoside diphosphate kinase 1)
- PEX11A (peroxisomal biogenesis factor 11 alpha)
- IGL (immunoglobulin lambda locus)
- KANK1 (KN motif and ankyrin repeat domains 1)
- CDC6 (cell division cycle 6)
- IFRD2 (interferon related developmental regulator 2)
- KRT7 (keratin 7)
- MYBL2 (MYB proto-oncogene like 2)
- CBS (cystathionine beta-synthase)
- MLLT11 (MLLT11 transcription factor 7 cofactor)
- ABCD3 (ATP binding cassette subfamily D member 3)
- ARF4 (ARF GTPase 4)
- EIF4EBP1 (eukaryotic translation initiation factor 4E binding protein 1)
- PCNA (proliferating cell nuclear antigen)
- PBK (PDZ binding kinase)
- ASNS (asparagine synthetase (glutamine-hydrolyzing))
- SSR1 (signal sequence receptor subunit 1)
- GALE (UDP-galactose-4-epimerase)
- CDC25A (cell division cycle 25A)
- JCHAIN (joining chain of multimeric IgA and IgM)
- PLAC8 (placenta associated 8)
- DHCR24 (24-dehydrocholesterol reductase)
- FOLR1 (folate receptor alpha)
- MPZL1 (myelin protein zero like 1)
- ALDH18A1 (aldehyde dehydrogenase 18 family member A1)
- CALML5 (calmodulin like 5)
- GSTM3 (glutathione S-transferase mu 3)
- PYCR1 (pyrroline-5-carboxylate reductase 1)
- DAG1 (dystroglycan 1)
- DTL (denticleless E3 ubiquitin protein ligase adapter)
- NEFL (neurofilament light chain)
- HK2 (hexokinase 2)
- FKBP14 (FKBP prolyl isomerase 14)
- HEG1 (heart development protein with EGF like domains 1)
- ALDH3A1 (aldehyde dehydrogenase 3 family member A1)
- SLC31A1 (solute carrier family 31 member 1)
- RPN2 (ribophorin II)
- TUBB2B (tubulin beta 2B class IIb)
- P4HA2 (prolyl 4-hydroxylase subunit alpha 2)
- CKAP4 (cytoskeleton associated protein 4)
- ALDH1A1 (aldehyde dehydrogenase 1 family member A1)
- BST2 (bone marrow stromal cell antigen 2)
- PGAM1 (phosphoglycerate mutase 1)
- WARS1 (tryptophanyl-tRNA synthetase 1)
- RRM2 (ribonucleotide reductase regulatory subunit M2)
- SRPRB (SRP receptor subunit beta)
- GBP1 (guanylate binding protein 1)
- ENO1 (enolase 1)
- AK4 (adenylate kinase 4)
- CCND3 (cyclin D3)
- CLU (clusterin)
- IARS1 (isoleucyl-tRNA synthetase 1)
- IGKC (immunoglobulin kappa constant)
- G3BP1 (G3BP stress granule assembly factor 1)
